Organism: Homo sapiens
Source: CM4AI KOLF21J CRISPRi Gene Perturbation Atlas, Harmonizome

Up-regulated genes (239):
ABCC11 ACE2 ADAM7 ADAP1 ADCY4 AKR1D1 AMN1 AOC1 AP5S1 APOBEC3A APTX AQP1 ARHGAP15 ARL13A ARMS2 ARPP19 ARSL ASCL1 ATP5PD BAHCC1 BARX1 BHLHE40 BOLA2B BRINP2 BTC
C11orf42 C18orf63 CAPN14 CCDC154 CCDC87 CCNG1 CCNO CD70 CD80 CD8A CDC20B CEBPE CEND1 CEP290 CFAP53 CFAP74 CKM CLDN22 CNR1 COPS9 COX6A2 COX8C CRIPT CRTAC1 CRYBA1
CTSF CXCR6 CYP3A43 CYP4F12 CYS1 DAND5 DHRS7 DMRT3 DTHD1 DUOXA1 EEF1G ENDOU ENTPD8 EPHA10 EPHX4 ESYT2 FAM161B FAM163A FAM217B FBXL4 FCRLB FGF4 FGL2 FIMP1 FKBP1C
FNIP2 FUT5 GABRD GALNTL5 GAR1 GDPD3 GJA3 GLIPR1L2 GLOD5 GOLGA7B GPD1 GPRC5A GSC GSTM5 GSTP1 H3C13 HAPLN2 HELT HLA-DPA1 HSD17B11 HTR4 IDH1 IL16 INHA ITPRID1
JAG2 KCNE2 KCNH3 KCNJ10 KCNJ4 KCNN4 KHDC3L KLHL33 KLHL6 KLRF1 LEP LGI1 LMOD2 LOC102723971 LOC107986837 LOXL4 LRRC56 LSMEM1 LY6H MAGEA11 MAN2B1 MCCC2 MEF2C MEIG1 MICU2
MISP MMP26 MORC1 MORC4 MORN5 MPPE1 MUC17 MYBPHL MYL7 MYO16 MYPN MZB1 NMRK1 NOS2 NOTCH2NLR OAS2 OLAH OR1C1 OR2J3 OR3A2 OR4D1 OR52A5 OR52E5 OR52H1 OR52N2
OTOA PADI6 PAGE4 PCDHB6 PCDHGA11 PDCL2 PEAK3 PET100 PLA2G2C PLGLB1 PPP1R14C PPP1R27 PRPF38B PRR35 PRSS21 PSORS1C1 PXT1 RAB44 RBMX2 RD3 RECK RGCC RGPD3 RGS22 RIN1
RNASE11 RNF183 RPL18 RPL37 RPL37A RPS2 RPS24 RPS29 S100A1 S100B SCHIP1 SEC14L3 SEPTIN8 SERPINA10 SFTA2 SIDT1 SIRPB2 SLC11A1 SLC1A2 SLC22A14 SLC25A45 SLC35H1 SMPD1 SNAI2 SNRPC
SS18L1 SSTR4 ST8SIA4 STX7 SULT1A4 SYNPO TAF9B TAFA3 TAS2R1 TAS2R39 TBCCD1 TCEA1 TCF21 TECTB TEKT5 TLCD3A TLE6 TMED3 TMEM121 TMEM126A TMEM176A TMPRSS11E TNNI1 TTLL10 TTLL2
UGP2 UNC93A UTP23 VCX3A VSTM1 WDR75 WNT16 ZKSCAN7 ZNF391 ZNF534 ZNF541 ZNF648 ZSWIM3 ZSWIM4

Silenced gene: UQCR10
